CPC019 A549 6H-BRD-K78524708-10.0
Homo sapiens, Enrichr library LINCS L1000 Chem Pert

Set type: genes differentially expressed after treatment with a drug or compound
Resource: https://clue.io/

Up-regulated or higher (115):
- ISYNA1 (inositol-3-phosphate synthase 1)
- ITGA1 (integrin subunit alpha 1)
- XK (X-linked Kx blood group antigen, Kell and VPS13A binding protein)
- JUN (Jun proto-oncogene, AP-1 transcription factor subunit)
- OSBPL7 (oxysterol binding protein like 7)
- IL16 (interleukin 16)
- FAM234B (family with sequence similarity 234 member B)
- KERA (keratocan)
- DEFB1 (defensin beta 1)
- AQP9 (aquaporin 9)
- NASP (nuclear autoantigenic sperm protein)
- P4HA2 (prolyl 4-hydroxylase subunit alpha 2)
- ATG12 (autophagy related 12)
- MBNL1 (muscleblind like splicing regulator 1)
- AKAP13 (A-kinase anchoring protein 13)
- PTPRF (protein tyrosine phosphatase receptor type F)
- ZRSR2 (zinc finger CCCH-type, RNA binding motif and serine/arginine rich 2)
- TCF20 (transcription factor 20)
- BCL6 (BCL6 transcription repressor)
- FPGS (folylpolyglutamate synthase)
- LILRA5 (leukocyte immunoglobulin like receptor A5)
- KHDRBS3 (KH RNA binding domain containing, signal transduction associated 3)
- PSG1 (pregnancy specific beta-1-glycoprotein 1)
- ITGA5 (integrin subunit alpha 5)
- GATA2 (GATA binding protein 2)
- ZYX (zyxin)
- NDUFS3 (NADH:ubiquinone oxidoreductase core subunit S3)
- ETAA1 (ETAA1 activator of ATR kinase)
- PPFIBP2 (PPFIB scaffold protein 2)
- ZNF783 (zinc finger protein 783)
- ZNF839 (zinc finger protein 839)
- POLR1HASP (POLR1H antisense, pseudogene)
- KCTD14 (potassium channel tetramerization domain containing 14)
- PRR14 (proline rich 14)
- TRIM13 (tripartite motif containing 13)
- INTS9 (integrator complex subunit 9)
- HNRNPA3 (heterogeneous nuclear ribonucleoprotein A3)
- LOC100499177
- RB1 (RB transcriptional corepressor 1)
- TALDO1 (transaldolase 1)
- DYRK1B (dual specificity tyrosine phosphorylation regulated kinase 1B)
- ADGRG1 (adhesion G protein-coupled receptor G1)
- OTOF (otoferlin)
- TAX1BP1 (Tax1 binding protein 1)
- UBR7 (ubiquitin protein ligase E3 component n-recognin 7)
- ZP2 (zona pellucida glycoprotein 2)
- GZMK (granzyme K)
- GAP43 (growth associated protein 43)
- ASB4 (ankyrin repeat and SOCS box containing 4)
- KDM4A (lysine demethylase 4A)
- ZNF84 (zinc finger protein 84)
- KCNJ12 (potassium inwardly rectifying channel subfamily J member 12)
- PSMA7 (proteasome 20S subunit alpha 7)
- TM4SF1 (transmembrane 4 L six family member 1)
- ITGA6 (integrin subunit alpha 6)
- ODR4 (odr-4 GPCR localization factor homolog)
- ARID4B (AT-rich interaction domain 4B)
- NCR1 (natural cytotoxicity triggering receptor 1)
- MTMR7 (myotubularin related protein 7)
- SRCAP (Snf2 related CREBBP activator protein)
- GABBR2 (gamma-aminobutyric acid type B receptor subunit 2)
- LY75 (lymphocyte antigen 75)
- ZSCAN12 (zinc finger and SCAN domain containing 12)
- NAP1L1 (nucleosome assembly protein 1 like 1)
- EXT1 (exostosin glycosyltransferase 1)
- PPIA (peptidylprolyl isomerase A)
- KAT7 (lysine acetyltransferase 7)
- LPAL2 (lipoprotein(a) like 2 (pseudogene))
- PRY (PTPN13 like Y-linked)
- ANGEL2 (angel homolog 2)
- CEP104 (centrosomal protein 104)
- INO80B (INO80 complex subunit B)
- NOLC1 (nucleolar and coiled-body phosphoprotein 1)
- CMPK1 (cytidine/uridine monophosphate kinase 1)
- NVL (nuclear VCP like)
- ZNF629 (zinc finger protein 629)
- LOC100508797
- CCKBR (cholecystokinin B receptor)
- TANC2 (tetratricopeptide repeat, ankyrin repeat and coiled-coil containing 2)
- MSX1 (msh homeobox 1)
- DTL (denticleless E3 ubiquitin protein ligase adapter)
- LTBP4 (latent transforming growth factor beta binding protein 4)
- CPNE3 (copine 3)
- ZNHIT2 (zinc finger HIT-type containing 2)
- CTSE (cathepsin E)
- MACF1 (microtubule actin crosslinking factor 1)
- POLR2I (RNA polymerase II subunit I)
- OR10J1 (olfactory receptor family 10 subfamily J member 1)
- KCNQ4 (potassium voltage-gated channel subfamily Q member 4)
- PNLIPRP2 (pancreatic lipase related protein 2 (gene/pseudogene))
- LOX (lysyl oxidase)
- DPF2 (double PHD fingers 2)
- AGR2 (anterior gradient 2, protein disulphide isomerase family member)
- ZNRF4 (zinc and ring finger 4)
- ZNF79 (zinc finger protein 79)
- ZNF821 (zinc finger protein 821)
- ADRA1A (adrenoceptor alpha 1A)
- ITGA2B (integrin subunit alpha 2b)
- HINT1 (histidine triad nucleotide binding protein 1)
- EI24 (EI24 autophagy associated transmembrane protein)
- HAVCR1 (hepatitis A virus cellular receptor 1)
- ZNHIT1 (zinc finger HIT-type containing 1)
- LRPAP1 (LDL receptor related protein associated protein 1)
- ITGBL1 (integrin subunit beta like 1)
- HEMK1 (HemK methyltransferase 1, mitochondrial release factors N(5)-glutamine)
- IGF1R (insulin like growth factor 1 receptor)
- ZPBP (zona pellucida binding protein)
- PATJ (PATJ crumbs cell polarity complex component)
- KHDC4 (KH domain containing 4, pre-mRNA splicing factor)
- CCND2 (cyclin D2)
- NPRL3 (NPR3 like, GATOR1 complex subunit)
- PAGR1 (PAXIP1 associated glutamate rich protein 1)
- ZNF93 (zinc finger protein 93)
- PPP2R5B (protein phosphatase 2 regulatory subunit B'beta)
- ZNHIT6 (zinc finger HIT-type containing 6)

Down-regulated or lower (66):
- AARS1 (alanyl-tRNA synthetase 1)
- ACTB (actin beta)
- ADCK2 (aarF domain containing kinase 2)
- ADGRV1 (adhesion G protein-coupled receptor V1)
- ALDH3A2 (aldehyde dehydrogenase 3 family member A2)
- ALDH9A1 (aldehyde dehydrogenase 9 family member A1)
- ALDOA (aldolase, fructose-bisphosphate A)
- ALX3 (ALX homeobox 3)
- ANKRA2 (ankyrin repeat family A member 2)
- ARRB2 (arrestin beta 2)
- ASAP3 (ArfGAP with SH3 domain, ankyrin repeat and PH domain 3)
- ATG9A (autophagy related 9A)
- AVEN (apoptosis and caspase activation inhibitor)
- BTD (biotinidase)
- CAPN1 (calpain 1)
- CASP2 (caspase 2)
- CCHCR1 (coiled-coil alpha-helical rod protein 1)
- CD164 (CD164 molecule)
- CD81 (CD81 molecule)
- CDADC1 (cytidine and dCMP deaminase domain containing 1)
- CENPM (centromere protein M)
- CENPS (centromere protein S)
- CEP83 (centrosomal protein 83)
- CHD3 (chromodomain helicase DNA binding protein 3)
- CHD7 (chromodomain helicase DNA binding protein 7)
- CILP (cartilage intermediate layer protein)
- CLEC1B (C-type lectin domain family 1 member B)
- CLN3 (CLN3 lysosomal/endosomal transmembrane protein, battenin)
- CREB3L1 (cAMP responsive element binding protein 3 like 1)
- CRISP3 (cysteine rich secretory protein 3)
- CSPG4 (chondroitin sulfate proteoglycan 4)
- CSTF1 (cleavage stimulation factor subunit 1)
- DDX10 (DEAD-box helicase 10)
- DKC1 (dyskerin pseudouridine synthase 1)
- DNAJC4 (DnaJ heat shock protein family (Hsp40) member C4)
- DPT (dermatopontin)
- DSP (desmoplakin)
- EHMT1 (euchromatic histone lysine methyltransferase 1)
- ELK4 (ETS transcription factor ELK4)
- EP300 (EP300 lysine acetyltransferase)
- EXO5 (exonuclease 5)
- FAM120A (family with sequence similarity 120 member A)
- FFAR2 (free fatty acid receptor 2)
- FLT1 (fms related receptor tyrosine kinase 1)
- FPR2 (formyl peptide receptor 2)
- GOLGB1 (golgin B1)
- GRM1 (glutamate metabotropic receptor 1)
- HOXB8 (homeobox B8)
- IGFBP1 (insulin like growth factor binding protein 1)
- IGFBP2 (insulin like growth factor binding protein 2)
- IKBKE (inhibitor of nuclear factor kappa B kinase subunit epsilon)
- KDELR2 (KDEL endoplasmic reticulum protein retention receptor 2)
- LYRM1 (LYR motif containing 1)
- NALF2 (NALCN channel auxiliary factor 2)
- NOP14-AS1 (NOP14 antisense RNA 1)
- NTRK2 (neurotrophic receptor tyrosine kinase 2)
- OARD1 (O-acyl-ADP-ribose deacylase 1)
- PDIA6 (protein disulfide isomerase family A member 6)
- PLOD3 (procollagen-lysine,2-oxoglutarate 5-dioxygenase 3)
- PTGS1 (prostaglandin-endoperoxide synthase 1)
- REX1BD (required for excision 1-B domain containing)
- TBP (TATA-box binding protein)
- TIPARP (TCDD inducible poly(ADP-ribose) polymerase)
- TMCO1 (transmembrane and coiled-coil domains 1)
- UBE3C (ubiquitin protein ligase E3C)
- UFM1 (ubiquitin fold modifier 1)
